# BD-60-ZK54_0.1uM

Organism: Homo sapiens
Source: Harmonizome dataset NIBR DRUG-seq U2OS MoA Box Gene Expression Profiles
Set type: drug perturbation
Association: gene-drug perturbation associations by differential expression of gene following drug perturbation
Measurement: gene expression by RNA-seq

Dose=0.1uM, 4-[4-(4-(6-Chloronaphthalene-2-sulfonyl)piperazine-1-carbonyl)phenyl]pyridine 1-oxide, Inhibitors of Blood Coagulation Pathways;Coagulation Factor Xa Inhibitors targeting F10 (Novartis, 22628097)

Increased expression (32):
RPLP2 RPS15 GSTP1 NDUFB10 COX6B1 RPS27 RPL37A FAM151B UBC RPL18 FAU EIF5AL1 TMEM9 SHISA5 TMEM109 TCEAL7 CCNB1 NF2 MYL12B NDUFA3 COX8A NDUFA9 NDUFC2 RPL38 SSR4
NDUFA13 ATOX1 MAP7D1 CLIC1 PRDX5 ELOVL1 MYDGF

Decreased expression (46):
RPL11, RPS14, NFKBIA, RXYLT1, SF3B6, PPDPF, ZNF740, RBPJ, MYL6, TARDBP, LRRC37B, CDC20, MAGED1, DCAF7, HRNR, SAV1, DAND5, JDP2, DNAJC11, SPG21, TNNT1, CERS6, LDHB, ZSCAN29, VIM,
RBFOX2, UBAP2, CMTM3, FAM241B, ACAP3, ARHGEF25, LRRN1, MORF4L2, IFNGR1, INTS4, RPL4, CDKN3, MCM3, ATP6V0C, PXDN, MAGEA1, RRM2, TOR1B, PRRC2B, FRMD5, RBFA

Link: https://pubchem.ncbi.nlm.nih.gov/compound/22628097
